Gene set: DAG1
Organism: Homo sapiens
Source: Harmonizome dataset LINCS L1000 CMAP CRISPR Knockout Consensus Signatures
Set type: gene perturbation
Association: gene-gene associations by differential expression of gene A following perturbation of gene B
Measurement: gene expression by L1000 assay
dystroglycan 1 (dystrophin-associated glycoprotein 1). Dystroglycan is a laminin binding component of the dystrophin-glycoprotein complex which provides a linkage between the subsarcolemmal cytoskeleton and the extracellular matrix. Dystroglycan 1 is a candidate gene for the site of the mutation in autosomal recessive muscular dystrophies. The dramatic reduction of dystroglycan 1 in Duchenne muscular dystrophy leads to a loss of linkage between the sarcolemma and extracellular matrix, rendering muscle fibers more susceptible to necrosis. Dystroglycan also functions as dual receptor for agrin and laminin-2 in the Schwann cell membrane. The muscle and nonmuscle isoforms of dystroglycan differ by carbohydrate moieties but not protein sequence. Alternative splicing results in multiple transcript variants all encoding the same protein.[provided by RefSeq, Apr 2010] (NCBI Entrez Gene Database, 1605)
Link: https://ncbi.nlm.nih.gov/gene/1605

Increased expression (250):
FXYD2, DEGS1, CCNF, CYFIP2, SLC3A1, BGN, LSM5, HOPX, IGFBP2, VCAM1, DLK1, LAMP5, NVL, CCL5, SRGN, SPRED2, CXCL14, ACAT2, CST7, CA12, GPX3, AQP3, DCXR, MSMO1, TARP,
HOXC10, DNAJC12, SIGIRR, DPP4, BAMBI, SNCA, COL6A3, TM7SF2, RPS4Y1, NQO2, SORL1, ABCC4, ARG2, GZMK, CD3D, IPO13, HTRA1, AKR7A2, SPON2, TRIM2, KLRK1, RORA, DEFA4, XCL1, FASN,
RGS5, SC5D, ECI2, CAMK2N1, UCHL1, TMX4, JUND, SORBS3, SLC47A1, DNASE1L3, CD8A, ARSL, TSPAN12, CRYBG1, CTSW, NELL1, CNPY3, SPARC, AEBP1, COG2, NKG7, C7, LTBP2, CCNI, POLE2,
OSBPL8, COLEC11, RRBP1, IGFBP1, FBP1, CCDC85B, GPER1, MAOA, SCD, TGFB1, COL6A2, INTS1, DDAH1, SLC25A1, CHN2, NELFCD, RFNG, ETFB, CD9, TBCD, SYNPO, ALDH4A1, AKR7A3, GREM1, ZDHHC4,
LDOC1, CD96, TSNAX, AHSP, BCAT2, VPS51, ADGRF5, CDH16, SPCS3, FOLH1B, BPHL, VEGFB, PCGF2, ITGAE, ZNF185, SLC2A4RG, APMAP, IGFBP5, CSRP1, PBLD, PTMS, ENO2, GSTA4, DHCR24, SV2A,
HBD, ZNF395, ENG, PHF1, OGFOD3, LSR, VAV3, COXFA4L2, COL18A1, OGDHL, LCN2, RAPSN, RNF5, CD2, PLCB1, MAOB, PRKAR2B, GALNT10, NPY, EMILIN1, CDH6, ACVR1B, EML3, GNMT, FGFR3,
MMP9, RIPK4, SLC4A1, SLC6A8, BIRC5, COA3, AMH, CPSF1, HMGCS1, TTC38, PTPRCAP, CRYL1, ARG1, FGFR4, GREB1, NDRG1, AMIGO2, LIG1, SMYD3, AURKA, SCG5, RACGAP1, AMACR, FAAP100, SAR1B,
HCFC1R1, CYP4F3, TESC, ITGA5, CBR4, AGPAT1, ALAS2, CD7, RAB25, AKR1B1, P3H4, GSTO1, WWP2, CDC42BPB, HSD11B1, KLRB1, SERPINB6, PRDX2, PCOLCE, SQOR, GAL3ST1, ESPL1, DGKZ, MGP, ICAM2,
PLA2G12A, TACC2, TECR, ATP6V0D1, SERPINI1, DEAF1, TMEM106C, HLA-DQB2, JCHAIN, NETO2, PPP1R3C, POLM, ETV4, PITPNC1, PCYT2, DLEU1, APOM, NELFE, SDC4, ADGRG6, ZGPAT, LOXL1, POLD2, UFSP2, CAPG,
TBL1X, MCAM, MXRA7, SPOCK2, ITGB2, SLC1A1, UROD, GRINA, AKAP11, FGB, HIP1R, PLK1, EHMT2, RBCK1, NDUFC1, ANP32E, MYO1D, NSG1, AGTR1, RALGAPA1, CBS, RNF187, HPN, CES1, CXCL12

Decreased expression (249):
TENT5A, GPM6B, S100A7, CA2, KRT7, TTN, TNNC1, S100P, SERPINB5, CSRP3, TPBG, S100A8, ANXA1, ACTA1, OSR2, IFIT1, IFIT3, DKK1, S100A2, HSPA1A, CNTN1, S100A9, ID1, CAV2, AP1S2,
OLFML2A, IFI27, CYP4B1, PSCA, CAV1, ITGA6, GABRP, ACKR3, PAK1, ATP1A2, RHOBTB3, OXA1L, BAG3, SLPI, PLK2, PRNP, TNFAIP2, CYB5R2, KLF5, KRT5, KLHL41, FHL1, INSR, DYNC1LI2, MEF2C,
TPD52L1, HEATR1, ST6GALNAC2, C1orf56, IER5, TRIM22, TRIM29, KLF6, MRPS30, ISG15, MAGEA3, VCL, CXCL10, EDNRB, IFI44L, RAB14, ANKRD10, GLUL, MFAP5, MBOAT7, RPP38, HSPA6, HIPK3, ID2, DAG1,
KRAS, DHRS2, EIF5, EPB41L3, COL15A1, CXCR4, HSPB1, GBP1, MNAT1, KRT6A, ZNF652, AZGP1, SLC16A1, FXYD3, BMAL2, KRT14, MYBPC1, ANO1, MARCKS, SEMA3C, OAS2, TNNT1, ZBTB38, MB, HMGCS2,
NACC2, MYC, CTTN, PHACTR2, MYL2, SCGB2A1, MYL1, EREG, ADAM10, NR1D2, UBE3C, KRT81, AKR1B10, KRT17, HSPB8, ANXA3, PLP1, MKNK2, SMPX, EGFL6, NCK1, CPA3, NEAT1, SERPINA3, RAB1A,
IGFBP6, CHAC1, PTPRZ1, GAB2, ACTC1, KDM3A, KRT19, OGN, P2RY14, SPATS2L, TRIP6, SAT1, ROPN1B, CYP1B1, TFG, NFKBIA, GPRC5B, IFNGR1, AHNAK, BTG1, BTG3, CRYAB, RIGI, ANXA2P2, ZBTB35,
MED1, KHDRBS3, PDCD6IP, TGFBI, STXBP6, EMP1, FADD, TNFAIP6, SPRR3, SFN, U2AF1, POSTN, TSPAN1, DRC9, HSPD1, PMAIP1, AKIRIN1, FNDC3B, FABP7, CTSZ, GPR87, RSAD2, HMOX1, FZD6, SOX11,
OPHN1, KRT13, RSRC2, EIF6, AGPAT5, COL11A1, ATF3, MCM2, IFIT2, H2BC12, RIPOR2, IGF1, ACTB, RASA4, E2F5, ARL14, TRIM36, GOLGA8A, MYOZ2, SRSF5, GINS4, UBE2H, CKM, RC3H2, PBX1,
LAMA2, LEPROT, KLK5, SLC26A2, CDC42SE1, CRABP2, ATF4, DSG3, CRK, GATA6, HSD17B2, AGPS, FXR1, DNAJA1, DNAJB6, ACTN2, CD99, SNAI2, ADAMTS5, BTG2, PADI2, TACSTD2, PTPRG, PID1, PPP1R15A,
MSX1, MX1, LTF, SNAP25, MYOT, PAX6, TNFRSF21, SLC7A11, OAS1, YBX3, PHB1, SLC35G2, ABHD3, ZNF264, SPTBN1, IRAG2, SLC38A1, IFIH1, WDR48, CCNG1, TNFSF10, OASL, PLPP3, IRF4
